Gene list: Igf1r druginhibition mouse GSE14024 sample 1886
Species: Mus musculus
Database: Enrichr library Gene Perturbations from GEO
Study: GSE14024
Set type: genes differentially expressed after knockdown, knockout, mutation or overexpression of the named gene
Resource: http://www.ncbi.nlm.nih.gov/geo/

Up-regulated or higher (302):
4933405O20Rik, BC035044, Ifrd1, Zcchc10, Top3a, Dysf, Rtn1, Mvd, Blk, Btg4, 4930500G05Rik, Itgb2, Ccdc85a, Fbxl5, Irgm1, C1ql2, Rnd1, Ctla2b, Tmt1b, Pkd1l2, Pimreg, Rhox9, 9630005C17Rik, Man2b1, Trem1,
Fxyd5, C2cd4c, GM19491, Bcas2, 2900052L18Rik, Izumo1, Cmtm2b, Vav3, Etv2, Fdft1, C230057M02Rik, Ccl5, Dusp23, Tmem123, Ephx2, A530088E08Rik, 5830400J07Rik, Sik1, Them7, E130101E03Rik, Ptprm, Tex19.1, Tubb4a, Zer1, Plscr1l1,
Gm13032, Gm19719, Ube2d1, Apob, Ssu2, Gm2606, Shank3, Crip1, Btg1, Lpo, Nipal2, Tmem61, Slc45a3, Gm13483, Apoh, C1qtnf9, Fxyd6, Krtap4-6, Tff1, Cldn22, 4921507G05Rik, Slc13a2, 9830166K06Rik, Gpatch3, Gm14288,
Insig1, Tg, Gm19579, Iqcc, Rgr, Hsd17b7, Zfp169, Eprn, Nobox, Rtl6, Fat4, Retnlb, Arxes2, Ppy, Atp4a, Thbs2, Acsl3, Muc2, Rap1gap, Zfp931, Efemp1, Nid2, Vegfd, Cct6b, 4933411G06Rik,
Hmgcs1, Mfap4, Gm4665, Bhlhe40, Sorcs2, Aadat, Cyp17a1, Fdps, Hrh4, Scd2, C79685, 4922502N22Rik, Alpk2, Fnip2, Sgpl1, Rdh11, Zzz3, C77609, Tox3, Lce3f, Hmga1b, Sbk1, Echdc1, Colec12, 4930448N21Rik,
AU015858, 3010003L21Rik, Esrp1, C80425, D9Wsu90e, Ctla2a, Tecr, Pth1r, Actb, Krtap26-1, Wdr64, Ccl4, Scnn1g, Nts, 3021401N23Rik, Trpv1, Cyp27b1, C130045F17Rik, Akr1b1, Cmklr2, Erg28, Slc5a6, Dhrs3, Gm12843, 2510039O18Rik,
Hipk3, Retnla, Hoxa11, Bid, Dhcr7, 4933433F19Rik, Idh1, Hmgcr, Iglc2, Dynlrb2, D8Ertd28e, Pla1a, Vgll1, Lrif1, Banf2, AU041480, Usp17la, Ccdc25, Mex3d, Kcnk6, Tcte2, 2610524H06Rik, Ptx4, Alk, Trbv1,
Cyp51, Cyp2c38, Hap1, Gm8203, Sqle, Tmprss3, AU024605, Slc25a1, Cdhr2, A130010C12Rik, Tm7sf2, Bhlhe22, 1700018B24Rik, Prss12, Actrt1, 4832441B07Rik, Gpr4, Hoxb9, 6530411M01Rik, Rasgrp4, B830012L14Rik, Klk1b5, Tmeff1, Tspy-ps, E2f6,
Gm20555, Taf9-ps, Alpk1, 2900092D14Rik, Esyt2, Dio1, Gm13999, Prl4a1, Stard4, 1200016E24RIK, Chrna1, D13Ertd324e, Prr15l, C76876, C79491, Pank3, 6330417A16Rik, Gstt2, Fbp1, Rps6kl1, Dhcr24, Ifnb1, Aldh1a7, 4933440J02Rik, Foxa3,
Bambi, Apba2, Scn10a, Psg17, GM7659, Sesn1, Sc5d, Vash2, Adam2, Klf3, Slc7a10, Ube4bos1, 4930588G17Rik, 1700018M17Rik, Slc11a1, En1, 4933434P08Rik, Idi1, Plcd3, Cd74, Sult4a1, Ano9, Acat2, Fam170a, Fxyd4,
Hsd3b5, Dnase1, Ecm1, Aoc1, Snhg14, Nkain4, Themis2, Chia1, Shisa7, Myh7b, Ninl, Mvk, Lbx2, LOC552908, Tmprss13, Or52z1, Psph, Guca2b, Neurl3, Abca14, 1200015M12Rik, Scarb1, Gm10293, 3000002C10Rik, Polr3g,
D930050J11, Mreg, Msmo1, Pip, Myc, Ywhaz, GM19746, Syt12, Ros1, AU021092, Defb15, Gm2682, Nsdhl, Tubb2b, Cyp4x1, Gem, Scd1, 3110070M22Rik, Cpb1, Tmem184a, AL023051, Fads1, Lss, Morn3, Hmcn1,
Atg16l2, Mex3b

Down-regulated or lower (298):
1110006O24Rik, 130004C03, 1700008F19Rik, 1700012D01Rik, 1700080N15Rik, 1700086P04Rik, 1810010H24Rik, 2010320M18Rik, 2210408I21Rik, 2310015D24Rik, 2310065F04Rik, 2610206C17Rik, 2900019E01Rik, 2900042A17Rik, 2900057C01Rik, 4632428C04Rik, 4833414E09Rik, 4833428L15Rik, 4930408K08Rik, 4930461C15Rik, 4930481B07Rik, 4930567K12Rik, 4930570G19Rik, 5033418A18Rik, 5430414B12Rik,
5830411K21RIK, 5930433N17Rik, 6030407O03Rik, 6030427F01Rik, 6030445D17Rik, 6430590A07Rik, 6820402I19Rik, 9230114K14Rik, 9430015G10Rik, 9430065F17Rik, 9530006C21Rik, 9530051E23Rik, 9530086O07Rik, 9930012K11Rik, A130004G07RIK, A230057D06Rik, A330075M08Rik, A430061O12Rik, A430081F14RIK, A430102J17Rik, A630057N01Rik, A930018M24Rik, Abca8a, Abca9, Abcc2,
Acad11, Adra1b, Adss1, AI662501, Airim, Akap1, Aldh1a2, Amy1, Ang2, Angptl8, Aox1, Ap4s1, Arrdc4, Asb18, Aspa, Atp5f1e, AU022331, AW555355, B430203I24Rik, BB070754, BC037034, BC065403, Bcl2, Bmper, Btg2,
C030013C21Rik, C030014I23Rik, C79242, Catsper3, Cbr4, Ccdc85b, Ccl8, Cd46, Cebpd, Cep250, Cers3, Ces1d, Cfap161, Chct1, Cimip2a, Col11a2, Col17a1, Col4a2, Col5a3, Cp, Ctsk, Ctxn3, Cyp26b1, Cyp2f2, Cyp2j9,
D12Ertd123e, D130023J23RIK, D17Ertd191e, D330013E07Rik, D430030G11Rik, D930017J03Rik, Dach2, Daglb, Dapk3, Dkk2, Dnajc12, E130107B13Rik, Ear12, Eci3, Efna4, Egfl6, Egr1, Egr2, Eif2s3y, Elfn1, Elobl, Eno1, Ern2, Evi5l, F8,
Fam162a, Fap, Fbxo16, Fos, Foxc1, Fyb1, Gjb5, Gm10330, Gm10700, Gm10796, Gm14137, Gm15535, Gm15708, Gm17501, Gm19589, Gm19723, Gm1976, GM19824, Gm20274, Gm20611, Gm2381, GM2397, Gm9878, Gng11, Gpr155,
Gstt1, Hapln4, Has2, Hcn1, Hdac8, Hdhd3, Hint2, Hoxaas2, Hoxb13, Igsf10, Ihh, Il13ra2, Il1rn, Il33, Il6, Ino80c, Islr, Itgb4, Jazf1, Kcnk2, Kcns1, Kifc5b, Klhl23, Klk1b27, Klk1b7-ps,
Klra18, Krt10, Krtap9-3, Lcn2, Lilrb4a, Lipk, Lmln, Lmo4, LOC100503146, LOC100503244, LOC102636257, Lpar4, Lrfn4, Lrrc75b, Lsp1, Ltk, Lum, Lypd9, Mageh1, Map3k6, Megf10, Mgp, Mgst2, Mustn1, Myl6b,
Nap1l2, Ndc80, Ndufb1, Neu2, Nfe2, Nog, Npm3-ps1, Ear2, Nucb2, Ocstamp, Olr1, Opcml, Or13c7b, P4ha3, Pappa2, Pcdh1, Peg10, Pih1d2, Pik3cb, Pla2g7, Ccn3, Porcn, Ppp1r35, Ppp1r3a, Ppp1r3b,
Prelp, Prickle2, Prr3, Tep1, Ptpn3, Rab26os, Rbmy, Rbp1, Rgs4, Rhoj, Rnase10, Rnf150, Rnf19b, Rsl24d1, Rwdd2a, S100a13, Samd12, Saxo6, Sbds, Scg3, Scn7a, Septin9, Serpina3g, Serpinb1a, Sertad4,
Sertad4b, Spp1, Slc37a2, Slc6a21, Slpi, Smc2os, Snapc1, Snapc5, Snhg12, Sox8, Sparcl1, Speer4a2, Spin2c, Spred3, Spx, Srl, St6galnac2, Sting1, Stx4a, Sult2a2, Sycp2, Tcea3, Tcim, Tek, Tex11,
Thy1, Timm8b, Timp1, Tll1, Tmsb15a, Tnp2, Trav17, Trhde, Trim68, Triobp, Trmt5, Tsacc, Tslp, Tsx, Ube2ql1, Vrtn, Wdr27, Wfdc18, Wnt10b, Zfp786, Zfp938, Zfy2, Znhit3
